# NPTX1 KD human GSE34551 sample 1671

Organism: Homo sapiens
Source: Enrichr library Gene Perturbations from GEO
Set type: genes differentially expressed after knockdown, knockout, mutation or overexpression of the named gene
Resource: http://www.ncbi.nlm.nih.gov/geo/

Up-regulated or higher (356):
MFSD8, PLPPR5, RYR2, ERVH48-1, ZNF493, SLC1A3, CRYBG1, CCNA1, SLC7A2, HSPA4L, GREM1, TNFAIP6, PCDHA10, PUS10, LOC100131860, ZNF506, CALHM5, NBEAL1, BAMBI, UPP1, MET, AADACL3, EPHA7, FLI1, SCARNA8,
LOC100132099, STAC, ZNF253, SNORD50A, DTX2, DEPTOR, ELOVL2-AS1, RPS6KA3, BEND4, MTF1, IGSF9B, DNAJC28, IMMP1L, KITLG, RPP40, UTP15, KLRG1, C9orf163, SLCO5A1, TMEM192, IL1A, PCDHA3, SEPTIN6, ZNF10, PRO2012,
SP140, MCOLN2, SOHLH2, PKP2, SLFN12, PKIB, TIGD7, TSPYL5, USP31, IFRD1, TRPC6, FBN2, RGS5, FNIP2, XPO4, SNORA14B, CCNE2, GABRG1, SNORD77, ERVK-4, MYSM1, PLPP6, PUS7L, GSDME, ADPGK,
HERC5, KIT, ADAM23, F3, TFPI2, PLA2G10, SIDT1, SNORD116-22, ZNF204P, CC2D2B, GCNT4, FAT4, KCNG3, RAPH1, FHL1, ZXDA, NID2, OSMR, LIFR, ZNF605, DNAAF11, FHIP1A, STXBP6, SNORD41, CPPED1,
PCDHB5, CFB, MT1L, OR2B11, HPGD, NOL9, ST6GAL2, ZNF732, ZNF90, ZNF826P, CD109, TMEM47, PTAR1, ATP8A2, NECAB1, MFHAS1, ZNF682, ZNF93, ZSCAN16, CIAO3, DSEL, SACK1B, MAML2, VAV3, UCP1,
CR2, SMG1, IZUMO2, CYP2B6, CLDN1, SERPINE1, CHRNA9, SNORD116-13, COCH, FGF16, SYT16, ZNF737, IFT172, CEMIP2, ANXA1, IRS4, CDK11B, MIR205HG, NPBWR1, MCF2, MIA2, RNU1-28P, WIF1, PNRC1, MT1A,
SYT11, PRRG4, NETO1, ZNF680, ABCG2, FLJ38773, POLH, ALKBH8, TIGAR, MT1H, NEFL, KIF13A, MIR520B, LHFPL6, PCDHB3, PARM1, POPDC3, SERPINB9, HAPLN1, SMG1P3, NT5C2, LY6K, ZNF487, CROT, ADGRG6,
ARHGDIB, SNORD96B, ZNF280D, ZNF841, DCC, SGK3, RIGI, CDH6, MAP3K5, SNORA4, MIRLET7G, MOXD1, NBPF19, ILDR2, SLCO4C1, ATG4B, WDR19, ZNF778, LOC440173, LINC00216, CYP2B7P, HMBOX1, AASS, SNORD52, S100A6,
ZNF566, THSD7A, PCDHGB4, SLC16A10, TRHDE, CEP152, ZNF100, ZNF383, LOC729461, ANXA3, SLFN13, CREB5, ZNF503-AS2, EDNRA, RNF182, MTUS1, MT1E, MT1G, LINC00917, RALGAPA1, LPAR1, TNIP2, DPPA5, RAB15, KBTBD8,
DISP3, NABP1, SOX1, SNORD8, KCNJ8, CFAP95, TWIST2, ZNF733P, TMEM232, POSTN, DNM3, FLRT3, TYW1B, COL14A1, PPP4R4, DRAM1, GUSBP4, PRDM14, SACS, PDGFC, SNORD36B, GPR180, MTM1, TBC1D3P1-DHX40P1, STK17A,
CCDC80, MCTP1, NME5, LRP2, NR5A2, PM20D2, CA2, GPC3, SPP1, SNORA20, ARMH4, DTWD2, PLAAT5, SCML2, TIAM2, MRAP2, TEX15, STEAP1B, PGM2L1, AFG2B, VGLL3, SNORA16A, ZDHHC23, CAT, BMI1,
STEAP1, MARS2, AHNAK, SLC16A9, MYOF, ADAM21, EGR2, CGAS, GLIPR1L1, GABBR2, GNA14, SPDYE7P, ERRFI1, HOXC13, OGFRL1, PLA2G4A, LAMP5, DHX16, MTLN, PLEKHM1, HESX1, TAF1A, RNF144B, ARHGAP29, CIMAP3,
CAV1, CAV2, LAMA4, CES1, TMX4, SLC35G1, CDH13, TRMO, ANGPT1, COL12A1, ERVMER34-1, MPV17L, SHLD2P1, DCAF4, GUCY1B1, SNORD14E, LRATD2, RBP7, PRAMEF6, POLR1B, CEP85L, SRPX, ZBTB2, CEP170P1, ZNF311,
KIAA1217, VPS37A, PSG2, SYT10, MNS1, PLK2, NRK, CPEB2, DIAPH2-AS1, NMI, TSSK2, CD44, ZNF486, ANXA4, CLC, TDRP, CTNS, SGMS2, KHDRBS2, LOC100996333, TFAP2C, SLC5A3, ZC3H12C, GNPTAB, SNORA6,
PDP1, RUBCNL, SDC2, SEMG1, DPPA3, PMS2P3

Down-regulated or lower (244):
ACP6, ACTN3, ADORA3, ADPRM, AIF1, AKR1C3, ALDOC, ANG, ANKRD37, APOBEC3B, APOBEC3D, ARHGEF5, ARL2, ARL9, ASAP2, AURKC, BEX5, BNIP3, BTBD2, C3, C6orf62, C7orf33, C9orf57, CADM2, CCL4L2,
CD52, CD74, CDC50A, CDK11A, CDK19, CEP57L1, CFAP263, CFHR1, CGB3, CGB5, CHODL, CLVS2, CPO, CTNNA2, CTSK, CUZD1, CYB5R3, CYP51A1, DCAF8, DENND6A, DND1, DPY19L2P1, EIF4EBP2, FAHD2B, FAM107A,
FAM149B1, FAM153CP, FAM3B, FAM86C1P, FANK1, FBXO8, FBXW10B, FEZ1, FGD5, FLJ11292, FLJ13744, FMO4, FNBP1L, FST, GAFA3, GANAB, GNAO1, GNG3, GOLGA6B, GPHRB, GPSM2, GTF2A1L, H1-0, H1-1, H1-10-AS1,
H1-2, H1-3, H2AC11, H2BC12, H3C1, H3C7, H3C8, HCN1, HEPH, HIRIP3, HLA-DMA, HRC, HSD17B8, HSPB8, HTR1D, ID2, IGHA2, IGHG1, IGLJ3, IL36B, INSIG2, JUP, KIFC1, KRT10-AS1, KRTAP10-9,
KRTAP4-8, LCK, LDB2, LDLR, LEMD1, LGALS1, LIN7A, LINC00339, LINC00526, LINC00654, LOC100130876, LOC100132147, LOC100134822, LOC100287896, LOC100506242, LOC339803, LOC440792, LOC442132, LOC554206, LOC731157, MACROH2A1, MAPK10, MEF2C, METTL22, MIF4GD,
MIR29C, MPI, MRPL28, MSL3B, MSRB2, MTAP, MYB, MYL7, NAP1L2, NCK2, NCR3LG1, NMNAT2, NPIPB9, NPTX1, NR6A1, OR1F2P, OR1Q1, OR2T34, OR2W5, OR7E5P, OR7G1, ORM1, P4HA1, PAGE2B, PDK1,
PDZD11, PEX2, PIEZO2, PLCB1, PLCD1, PPIP5K1, PRECSIT, PREPL, PRICKLE1, PRKACA, PTN, PTP4A3, RAB11B, RAB25, RAC1, RALGPS2, RBMS3, RDM1, RGN, RHOH, RNASE3, RNASE6, RNU4ATAC, RNU5A-1, ROBO2,
RPL34-DT, RPP25L, RXRB, S100A2, SATB2, SCRN3, SELENOP, SESN3, SFRP1, SGF29, SHLD2, SIRT4, SLC16A2, SLC7A14, SNCG, SNORD104, SNORD116-26, SNORD13P1, SNORD42B, SPANXA2-OT1, SPATA31A1, SPDYE5, SPDYE8, SSBP2, SSTR5-AS1,
SSU72, ST3GAL3, STC1, STMN2, SULF1, SYNE4, TANC2, TBC1D8B, TCEAL2, TESK2, TET2, TEX13B, TFPI, THTPA, TMEM123, TMEM141, TMEM31, TNK2-AS1, TNNC1, TPTE2, TRPV6, TSPAN8, TXNIP, TYRO3, UBD,
UCP2, UGT3A1, UPK3BL1, USP17L6P, VPS52, VSTM4, WDR5B, XG, ZBED8, ZBTB20, ZBTB35, ZDHHC3, ZFHX4, ZFP2, ZNF25, ZNF583, ZNF622, ZNF652, ZNHIT1

Study: GSE34551
